Gene list: Piceatannol
Species: Homo sapiens
Database: Enrichr library LINCS L1000 Chem Pert Consensus Sigs
Set type: genes differentially expressed after treatment with a drug or compound
Resource: https://maayanlab.cloud/sigcom-lincs/#/Download

Up-regulated or higher (243):
ABCB6, ABCC3, ABHD4, ACP2, ACP5, ADGRE5, ADGRG1, AGTR1, AKR1B10, AKR1C1, AKR1C2, AKR1C3, ALDH3A1, ALOX5, AMACR, ANG, ANKRD10, APOD, APOL2, AQP3, AQP9, ASPH, ATP6V0E1, AZGP1, BASP1,
BCL6, BDH1, BHLHE41, BMP7, C1R, C1RL, C1S, CBR1, CBR3, CCPG1, CCR2, CD14, CD163, CD44, CEACAM5, CEBPB, CES1, CFB, CGRRF1, CHN2, CLEC2B, CLGN, CLIP3, CLU, COL6A1,
COMT, CP, CPT1A, CREB3L1, CST3, CSTA, CTBS, CTSL, CXCL12, CXCL5, CXCL6, CXCL8, CYP4F11, DDIT4, DNAJB9, DNAJC12, DPY19L4, DRC9, DST, EDEM1, EIF2AK3, EIF5, ELOVL6, EMC3, EPHX1,
F5, FKBP10, FKBP11, FKBP2, FMO3, FMO5, FOXO4, FTH1, FUT8, G6PD, GABARAPL1, GABRP, GANAB, GCLM, GGH, GLA, GLRX, GOLPH3L, GOLT1B, GPR137B, GPX2, GRN, GSTA1, GSTA4, HACD3,
HERPUD1, HEY1, HMGCS2, HMOX1, HNMT, HSD11B1, HSPA13, HSPA1A, HSPA2, HSPA6, HTATIP2, IDH1, IFNGR1, IGFBP2, IGFBP4, IL2RB, INSIG1, IRAK3, ISG20, JCHAIN, KDELR3, KDM5D, LAPTM4A, LMO2, LRP10,
LXN, LY96, MAFB, MAGED2, MAP7, MAVS, MCOLN1, ME1, MFSD1, MGAT2, MLLT11, MMP14, MOCOS, MRC2, MS4A6A, MSRB1, MT1M, MT1X, MTHFD2, NDRG2, NDST1, NEU1, NKX3-1, NOVA1, NQO1,
NRCAM, NTRK2, NUCB2, NUPR1, ORAI3, OSGIN1, P4HA1, P4HA2, PCGF2, PCK2, PGD, PIK3C2B, PIP, PIR, PLPP2, PLSCR3, POR, POU2AF1, PRAF2, PRDX1, PROM1, PSAP, RAD23B, RALGDS, RARRES1,
RCN1, RNF167, RPN1, RRAGD, RRBP1, RXYLT1, SCD, SCGB1A1, SCPEP1, SDF2L1, SEL1L3, SEMA4C, SERPINA1, SERPINA3, SERPINE2, SLC1A1, SLC22A4, SLC27A2, SLC27A3, SLC2A10, SLC33A1, SLC35B1, SLC39A1, SLC39A14, SLC39A8,
SLC67A1, SLC7A11, SLC7A7, SLC7A8, SMCO4, SNX10, SPOCK1, SPRR3, SQSTM1, SRPRB, ST7, STATH, TCF7, TCN1, TDO2, TFF1, TFPI, TIMP4, TMED10, TMED9, TMEM45A, TNFRSF1A, TNFSF10, TPBG, TRAF4,
TRIB3, TRIM29, TSC22D1, TSPYL5, TST, TXNRD1, UCHL1, UGDH, UGT2B15, UGT2B28, VCAM1, VLDLR, VWF, WFDC2, WIPI1, XBP1, ZNF302, ZNF395

Down-regulated or lower (247):
MYBL2, SNRPD2, SF1, RGS4, ID4, IFITM2, F3, TOMM34, SLBP, NUSAP1, ADAM9, ANXA3, PAICS, TAGLN, PRC1, SCD5, CENPU, STK39, MLXIP, DDX10, CTNNB1, TPSB2, VPS28, NRXN3, SMARCC1,
TFRC, TPM4, TIPARP, LMNB2, GLS, HES1, GABRA2, BTBD3, EPCAM, SUB1, DEFA4, TIGAR, AREG, UBE2S, TESC, PLK2, EPX, LUZP1, CDCA3, KRT16, HNRNPL, KLF9, RGS1, ATF3, UBE2E1,
UBE2N, PTTG1, ARHGAP6, LRRN3, PCP4, CASP2, MAGEA12, TNFRSF12A, FHL1, FOXF1, GUK1, CAB39, CXCR4, FUBP1, F2R, OSBPL3, HPRT1, PLN, NUDT1, EFNB2, DMD, IPO5, THBS1, F2RL1, HNRNPM,
CLC, NXN, CKS2, POLD2, MPC2, ID3, ACTA2, KIF20A, ISG15, CD7, OLFM4, PALLD, RAB25, RGS5, RAD21, HRAS, RBFOX1, SMS, DDHD2, LUM, EIF2S3, EGR3, MAGEA3, PRKAR2B, AKAP8L,
RCAN1, RPS6KA2, RAB21, CIT, POSTN, SSX1, TMEM164, AUTS2, CDCA8, HMGB1, NR2F1, CALD1, CDCA4, SFPQ, CTPS1, RBBP7, KCTD5, TCL1A, FAM3C, NFATC3, HMGB2, TMEM131L, CCL20, CCNI, APOLD1,
FLRT3, ADAT1, RAB11FIP1, DDX39A, CDA, PLK1, TPSAB1, NLE1, CCN1, DAPK1, SPINT2, HNRNPA3, TACC3, ANKRD11, SPRR1B, PEBP1, TRA2A, KPNA2, EPHA4, GBP1, SNRNP25, NEK2, TRAPPC2L, LAMP5, LAMB1,
PRG2, EZR, RNF19B, HOPX, SELENOW, AMOTL2, SSBP2, DDX21, TIMP3, CXCL14, HBD, TGFA, AGAP1, DHRS11, SDC2, TBCD, PFDN2, PHLDA1, POLE3, ST6GALNAC5, ENC1, OSR2, CLTB, TPM1, HLA-DPA1,
MICU2, NPTX1, AOC1, LMO3, SET, KLK11, MAGEA6, COL17A1, CDC20, STK24, LRRC40, RBM5, PAXIP1, PDPK1, NTAN1, EIF3B, EIF5A, CPE, THOC7, CHERP, NKX2-1, YWHAZ, FILIP1L, SRM, FST,
ACOT9, DLC1, CCN2, PXMP2, SLC7A6, CALB1, NUTF2, NMU, IFITM3, TPD52L2, ERAP2, SMAD7, KPNA6, PEG10, KLK10, TMEM14B, RBM3, NPY, LYPD1, IFI6, BCLAF1, ITGA6, IKZF1, PDP1, CDC42EP3,
STAT1, ENPP2, UBE3C, SERPINF1, TGFBR2, MXRA7, IARS2, RHOA, STUB1, FIS1, CXCL9, MTA1, CENPF, AKAP12, CAMP, KLK5, ENAH, MGAM, COL3A1, AMD1, POLR1D, AURKB
